Gene set: 5-Azacytidine_SW 900
Species: Homo sapiens
Database: Harmonizome dataset Tahoe Therapeutics Tahoe 100M Perturbation Atlas
Description: 5-Azacytidine perturbation in SW 900 cell line (Tahoe Therapeutics)
Set type: drug perturbation
Association: gene-drug perturbation associations by differential expression of gene following drug perturbation
Measurement: gene expression by RNA-seq

Increased expression (100):
- PTGS2 (prostaglandin-endoperoxide synthase 2)
- CXCL8 (C-X-C motif chemokine ligand 8)
- CANX (calnexin)
- HSP90B1 (heat shock protein 90 beta family member 1)
- HSPA5 (heat shock protein family A (Hsp70) member 5)
- TPR (translocated promoter region, nuclear basket protein)
- NAMPT (nicotinamide phosphoribosyltransferase)
- CALR (calreticulin)
- STC2 (stanniocalcin 2)
- NPM1 (nucleophosmin 1)
- HNRNPA2B1 (heterogeneous nuclear ribonucleoprotein A2/B1)
- TMSB4X (thymosin beta 4 X-linked)
- AHR (aryl hydrocarbon receptor)
- FTH1 (ferritin heavy chain 1)
- ENO1 (enolase 1)
- PTMA (prothymosin alpha)
- SOD2 (superoxide dismutase 2)
- FN1 (fibronectin 1)
- RBPJ (recombination signal binding protein for immunoglobulin kappa J region)
- RNF145 (ring finger protein 145)
- HNRNPU (heterogeneous nuclear ribonucleoprotein U)
- BHLHE40 (basic helix-loop-helix family member e40)
- SQSTM1 (sequestosome 1)
- PKM (pyruvate kinase M1/2)
- TRIO (trio Rho guanine nucleotide exchange factor)
- PPP1R15A (protein phosphatase 1 regulatory subunit 15A)
- SPAG9 (sperm associated antigen 9)
- GBE1 (1,4-alpha-glucan branching enzyme 1)
- SPTBN1 (spectrin beta, non-erythrocytic 1)
- RAI14 (retinoic acid induced 14)
- FNDC3B (fibronectin type III domain containing 3B)
- SEC31A (SEC31 homolog A, COPII component)
- HILPDA (hypoxia inducible lipid droplet associated)
- NRG1 (neuregulin 1)
- SLC5A3 (solute carrier family 5 member 3)
- AFDN (afadin, adherens junction formation factor)
- SEC23A (SEC23 homolog A, COPII component)
- UBR5 (ubiquitin protein ligase E3 component n-recognin 5)
- CD109 (CD109 molecule)
- OSBPL8 (oxysterol binding protein like 8)
- COPA (coat protein complex I subunit alpha)
- ERRFI1 (ERBB receptor feedback inhibitor 1)
- ITGB1 (integrin subunit beta 1)
- ITGA1 (integrin subunit alpha 1)
- MYH9 (myosin heavy chain 9)
- BZW1 (basic leucine zipper and W2 domains 1)
- CDC73 (cell division cycle 73)
- WAC (WW domain containing adaptor with coiled-coil)
- FAM13A (family with sequence similarity 13 member A)
- PLOD2 (procollagen-lysine,2-oxoglutarate 5-dioxygenase 2)
- CTBP2 (C-terminal binding protein 2)
- AFF4 (ALF transcription elongation factor 4)
- TIPARP (TCDD inducible poly(ADP-ribose) polymerase)
- KDM3A (lysine demethylase 3A)
- ARIH1 (ariadne RBR E3 ubiquitin protein ligase 1)
- LCORL (ligand dependent nuclear receptor corepressor like)
- EPS8 (EGFR pathway substrate 8, signaling adaptor)
- KMT2C (lysine methyltransferase 2C)
- APP (amyloid beta precursor protein)
- NAP1L1 (nucleosome assembly protein 1 like 1)
- NUP58 (nucleoporin 58)
- YWHAE (tyrosine 3-monooxygenase/tryptophan 5-monooxygenase activation protein epsilon)
- ATP1B1 (ATPase Na+/K+ transporting subunit beta 1)
- DST (dystonin)
- YWHAZ (tyrosine 3-monooxygenase/tryptophan 5-monooxygenase activation protein zeta)
- EXT1 (exostosin glycosyltransferase 1)
- DDIT4 (DNA damage inducible transcript 4)
- CADM1 (cell adhesion molecule 1)
- NEK7 (NIMA related kinase 7)
- ETNK1 (ethanolamine kinase 1)
- ARHGAP35 (Rho GTPase activating protein 35)
- HIVEP2 (HIVEP zinc finger 2)
- NR3C1 (nuclear receptor subfamily 3 group C member 1)
- ABL2 (ABL proto-oncogene 2, non-receptor tyrosine kinase)
- INSIG2 (insulin induced gene 2)
- PRRC2C (proline rich coiled-coil 2C)
- HYCC1 (hyccin PI4KA lipid kinase complex subunit 1)
- CDH11 (cadherin 11)
- PICALM (phosphatidylinositol binding clathrin assembly protein)
- HBP1 (HMG-box transcription factor 1)
- DDX42 (DEAD-box helicase 42)
- DHX15 (DEAH-box helicase 15)
- PLIN2 (perilipin 2)
- TXNIP (thioredoxin interacting protein)
- HMGB3 (high mobility group box 3)
- EIF3H (eukaryotic translation initiation factor 3 subunit H)
- RLF (RLF zinc finger)
- TPM3 (tropomyosin 3)
- DNAJC3 (DnaJ heat shock protein family (Hsp40) member C3)
- MRPS6 (mitochondrial ribosomal protein S6)
- HDLBP (high density lipoprotein binding protein)
- DENND5B (DENN domain containing 5B)
- GPBP1 (GC-rich promoter binding protein 1)
- RPL41 (ribosomal protein L41)
- RAB8B (RAB8B, member RAS oncogene family)
- RAB1A (RAB1A, member RAS oncogene family)
- GOLT1B (golgi transport 1B)
- VMP1 (vacuole membrane protein 1)
- PPP2R2A (protein phosphatase 2 regulatory subunit Balpha)
- CD164 (CD164 molecule)

Decreased expression (100):
GAPDH, MT2A, NDRG1, VIM, TMSB10, FTL, MAP1B, HSP90AA1, HMGA1, ITGA2, RPLP1, RPL9, RPS23, S100A10, RPS6, RPL28, RPS15, PHLDA1, SMYD3, POLR2A, RPS29, ATP5F1B, RPLP2, RPS19, RPS11,
HLA-B, ENO2, TXNRD1, RPS25, RPS24, RPS16, SLC25A37, POTEF, RPL23, NUCKS1, PABPC1, RPLP0, RPS5, FOSL1, IMMP2L, RPS8, PELO, ZMYND8, S100A6, GCC2, CDCP1, UQCRB, RPL32, RPL7A, TIMP1,
RTN4, RPL38, TUBB4B, RPL36A, PLAUR, ACTG1, EIF1, RPL21, OSMR, AREG, ATN1, RPL8, RPS21, RPL19, TPT1, NAV2, FOXP1, CHCHD2, CALM1, PDE4D, ATP2B4, TUBA1C, ETV1, NALF1, VEZT,
COXFA4, ITGB5, RPL31, TOMM7, DCBLD2, IER3, EGR1, ATP5F1E, CCND1, DUSP5, HIF1A, MBD5, ANKRD28, RPS10, RPL35A, P4HB, FNBP1, ZC3HAV1, RPS14, RPL7, ZBTB20, LY6E, ATP5MG, IFI27, RBMS3
